Set: BW-723C86-50 mg/kg in Saline-Rat-Heart-1d
Species: Rattus norvegicus
Database: Enrichr library DrugMatrix
Set type: genes differentially expressed in rat or human cells and tissues after a compound
Resource: https://ntp.niehs.nih.gov/drugmatrix/

Up-regulated or higher (289):
Hnrnpm, Fabp4, Psmd6, Ints14, Sptbn1, Armcx3, Postn, Itgb1, Inpp5a, Rps10, Osbpl9, Abra, Ldhal1, Ivns1abp, Pdlim5, Cycs, Rps8, Hspa5, Pofut2, Cyp4b1, Schip1, Tubb4b, Selenof, Rps19, Dnajc9,
Plod2, Dab2ip, Hspe1, Gpr21, Wapl, Ube2b, Tfam, Grpel1, Psma4, Cavin1, Slain2, Btbd1, Ldha, Fyttd1, Fkbp1a, Eef1g, Tmed9, S100a4, Thbs4, Hmgn1, Lgals3, Ube2j2, Lypla2, Mfap5, Mpc1,
Map2k1, Eif5, Ccl2, Selenow, Trim5, Lsm5, Mlip, Rere, Txn1, Ctss, Rpl10, Plpbp, Manf, Atad1, Fez2, Snrnp27, Tceal8, Tmem222, Sesn1, Id3, Psmd2, Tmod1, Bcas2, Micos10, Ciao2b,
Srsf5, Snrpel1, Tfrc, Fh, Tjp1, Stmn1, Sox18, Rps3a, Sub1, Psma5, Vdac2, Trir, Dstn, Slc35f5, Nedd8, Hmgn3, Jam2, Sorbs2, Gask1b, Degs1, Tceal9, Myadm, Gpbp1, Napa, Skap2,
Lcp1, Pcolce, Cdk11bl1, Cfl1, Ybx3, Tspan12, Ifngr1, Ilk, Cox15, Grn, Cavin3, Sypl1, Nup93, C1qa, Tsc22d1, LOC100125365, Mybpc3, Rbis, Sf3b2, Acadm, Raly, Dnaja2, Cltc, Adam15, Dennd5a,
Morc3, Cdc42, Uba2, Gdi2, Wdr13, Eef1b2, Rab5if, Ece1, Ptpn11, Cox7b, Rps6, Tns1, Timm10, Casq1, Kdelr2, Fads3, Pitrm1, Rab11a, Fhl1, Mustn1, Pcbp1, Lhfpl6, Slc25a4, Spcs3, Mtx2,
Slc16a1, Pts, Rpl10a, Tmed2, Ptgfrn, Hspb3, Tyrobp, Lmcd1, Bri3, Rps20, Cav1, Cpt1b, Swi5, Tspan8, Arap1, Pnp, Akt1, Bckdhb, Gspt1, Penk, Hnrnpk, Emc10, Calm2, Acta1, Get4,
Col6a1, Cs, Bzw1, Ostf1, Lyz2, Hacd1, Hp1bp3, Cops2, Gpnmb, Enc1, P4hb, Nedd4, Acaa2, Tpm4, Rpl23, Dynll1, Atp6ap2, Eif5b-ps1, Fam174a, Col5a1, Rpsa, Rbm10, Pgam1, Pdk4, Fth1,
Akap17a, Tbce, Col4a1, Cstb, Cox5a, Sh3bgr, Rheb, Cdc50a, Wbp1l, Clic2, Rack1, Clta, Spp1, Prdx1, Tram1, Hmga2, Tspan3, Stat3, Rraga, Echs1, Nsun2, Cep19, Csrp3, Cd48, Sdhd,
Ppp2ca, Dst, Septin2, Rps15, Ran, Rbp1, Glod5, Tardbp, Rps11, Serpinh1, Atp5mc1, Usp14, Wls, Cbfb, Mxd4, Lsm14a, Ccn2, Ltbp4, Uso1, Lamb1, Calm3, Akr1c14, Tnc, Rpl39, Use1,
Copb2, Anp32e, Stard7, Anxa1, Cd36, RT1-DMb, Rhot1, Rhoc, Col6a3, Cd63, Mgp, Samm50, Ppp1cb, Pdia3, Psma6, Tmed10, Psmb3, Rapgef5, Psme2, Fam111a, Zfp36l2, Ibsp, Psma1, Smpd1, Tagln2,
Tmed7, Nrep, Hprt1, Rbm39, Npm1, Ankrd13c, Anxa5, Tmem65, Cpeb4, Etf1, Pnpla2, RT1-Da, Ndufv2, Hnrnpf

Down-regulated or lower (310):
Lmod2, Babam1, Gstp1, Atp5f1d, Mrpl45, Cpt2, Guk1, Nudt4, Ndufaf3, Selenbp1, Ndufb5, Prph, Sdhb, Pabir1, Pecr, Tnni3, Lamtor1, Tob2, Usf2, Cmbl, Ing4, Trap1, Hadhb, Xirp1, Ivd,
Inhbe, Dhrs7c, Chchd3, Tppp3, Etfb, Prodh1, Psme1, Ndufb7, Mrps35, Ephx2, Dcxr, Luc7l2, Atp5f1a, Snx3, Hspb6, Depp1, Obscn, Msrb1, Pkp2, Bag3, Pkdcc, Got2, Mrps16, Tmem126a, Ndufb10,
Tmem38a, Mrpl42, Klf9, Nlgn2, Ndufs2, Alkbh3, Smyd2, S100a1, Ctbp1, Myh11, Scn7a, Cxxc5, Pck1, Mmp2, Atp5po, St3gal6, Ddit4l, Alas1, Iqsec2, Cdc5l, Acat1, Man1c1, Banf1, Acadvl, Oxa1l,
Nudt3, Pacsin2, Khk, Hspb7, Icam2, Sln, Fhl2, Mlycd, Itgb1bp2, Acadl, Rtn2, Phospho1, Nptxr, Chst10, Zeb1, Ppfibp1, Tmem256, Cox8b, Pttg1ip, Klf4, Prdx2, Txnip, Asic3, Clybl, Cisd1,
Dram2, Ndufa5, Btg2, Ndufa3, Mbd3, Lias, Cox14, Sparcl1, Ndufb11, Gja1, Phlda1, Tcf4, Sar1b, Dhdds, Crat, Fam89b, Git1, Hhatl, Tmem134, Doc2g, Capn15, Mvk, Ndufaf8, Arf4, Ppp1r18,
Ndufa10l1, Gypc, Pfdn1, Dus1l, Rpl6, Park7, Gpx3, Hsbp1, Trak2, Kgd4, Coq7, Itga7, Akr1b1, LOC494529, Srsf11, Pcsk6, Vps51, Nr0b2, Coa5, Trim72, Cidea, Spink8, Fos, Sirt5, Maf1,
Atp1b1, Atp5f1c, Hadh, G0s2, Map2k5, Phldb1, Ldhb, Acot13, Card19, Pdk1, Cuta, Pla2g5, Bsg, Sec11a, Bckdk, Tln1, Mrpl4, Pgk1, Rps17, Ubqln4, Nomo1, Ldhd, Septin4, Mrpl9, Baat,
Egln3, Cox17, Mag, Acads, Icam1, St3gal5, Pgap6, Ndufs7, Ywhag, Ypel3, C20h6orf136, Tmem82, Gadd45gip1, Slc2a4, Hand1, Csde1, Ptp4a3, Dnajc15, Uqcrc2, Mpst, Mdh1, Hao2, Mdh2, Sparc, Dlc1,
Popdc2, Vegfb, Pcmtd2, Kcna2, Mrpl16, Mpp1, Psmd11, Ahdc1, Pcca, Araf, Pmpca, Kiaa1191, Alas2, Mcrip2, Pcsk7, Coq10a, Cavin2, Mrps7, Macrod1, Ghdc, Urod, Mmp15, Smad5, Trappc2, Rangrf,
Pdk2, Folr1, Dcn, Suclg1, Dlat, Sgcb, Serf2, Rnf7, Actn2, Adprhl1, Gnb1, Eef2, Pitpnb, Cox6a2, Rtl8a, Cryab, Shank3, Tpm1, Chpt1, Lynx1, Ehd4, Atp5mf, Nfib, Zfp330, Myl3,
Gpc1, Ezr, Mrps5, Tnfsf12, Fbxw5, Pxmp2, Hrg, Plpp7, Idh3g, Ppp1r3c, Mrps24, Hspa8, Tcea3, Uqcrh, Ywhah, Uqcc2, Pola2, Hrc, Nme2, Ctdsp1, Cnot8, Apln, Tm9sf2, Dnpep, Arf5,
Canx, Plec, Rmnd5a, Kmt2b, Rpl32, Pccb, Cops9, Selenop, Amhr2, Uqcc1, Med25, Kcnt1, LOC690109, Ccng1, Gbe1, Tacr1, Adamtsl4, Casq2, Rhoa, Immt, Ube2g1, Ndufb8, Hcfc1r1, Plaat3, Apoo,
Ntmt1, Arhgap21, Sert1, Slc4a3, Mylk3, Fuom, Creld1, Atp5pb, Naxe, Vdac3
